Organism: Homo sapiens
Source: Harmonizome dataset Tahoe Therapeutics Tahoe 100M Perturbation Atlas
Set type: drug perturbation
Association: gene-drug perturbation associations by differential expression of gene following drug perturbation
Measurement: gene expression by RNA-seq

Increased expression (100):
SUPT5H, KCNMA1, AKT2, PCBP2, POLR2A, SDK1, SEPTIN9, APLP2, SMAD3, CDK19, MYBL1, HNRNPA2B1, EIF4G2, HSP90AA1, ZNF292, MYH9, TAF15, TXNRD1, NAV2, RERE, EEF2, UACA, HELLS, SRRM2, KDM2A,
OGA, ANLN, PRELID2, ARRDC3, XPO1, RSF1, CTBP2, PKM, P4HA1, SMC4, PABPC1, KTN1, CCNL1, YAP1, CENPF, FNDC3B, FLNA, NFE2L1, PDE3B, WNK1, EPB41L2, PLOD2, MATR3, IGF2BP3, MAP3K10,
CCDC88A, PTEN, FOSL1, SPATS2L, BRD2, TPM3, DNAJC5, PDIA3, VEGFA, SAMD4A, MYOF, ZCCHC7, HIVEP2, PRKDC, MELK, PHIP, ARID4B, ZNF638, HUWE1, TBK1, ARHGEF12, GPRC5A, ITPR2, MTR, FNIP1,
FMNL2, P4HB, SRSF11, PLEC, DIAPH3, OGT, DEK, PKN2, FOXO3, UBE2O, PDE8A, CA8, RASSF8, KDM6A, RBPJ, CKAP5, EIF4G1, YEATS2, ATP2A2, NUFIP2, SPAG9, TBC1D5, GIGYF2, DENND4A, CEP192

Decreased expression (100):
AKAP12, VCL, VIM, ERRFI1, RPS16, GAPDH, CD44, PTMA, TM4SF1, SERPINE1, SCD, ITGA2, ACTG1, BMAL2, EXT1, BIRC3, EGR1, SEMA4B, S100A6, TMEM41B, SMURF2, ELL2, THSD4, WWTR1, TMSB10,
CARD18, AHNAK, TPM1, HSPA5, PITPNC1, FHL2, SLC4A7, RTN4, PLEKHG2, UBASH3B, ITGB1, MYO1E, GNB1, CSNK1A1, PHLDA1, AHNAK2, SPRED2, KLF6, TPT1, EHBP1, ZNF644, RPS24, ACTN4, LOC112694756, SBF2,
NT5E, NPAS2, KLF7, OSMR, SLC35F3, RSU1, ITGAV, RPS3, CAPZB, ASPH, MAP3K20, ATG7, ANXA2, NF1, EIF1, RPL35A, RASAL2, MAP1B, GARS1, RAP1B, LOC102724023, STK17A, BAIAP2L1, TFPI, IGF2BP2,
RPLP0, MSRB3, H1-0, RSL1D1, CD59, RAB31, UBE2R2, BMP6, EGFR, ZBTB20, NCEH1, F2RL1, PTPN14, VMP1, RPS27A, HMGA2, MACF1, ANGPTL4, SEMA3C, SH3KBP1, RPL12, STXBP5, PPP3CA, IER3, JUN

Set: Doxorubicin (hydrochloride)_PANC-1
Doxorubicin (hydrochloride) perturbation in PANC-1 cell line (Tahoe Therapeutics)
